Gene set: CPC013 PC3 24H-BRD-K76938712-10.0
Species: Homo sapiens
Database: Enrichr library LINCS L1000 Chem Pert
Set type: genes differentially expressed after treatment with a drug or compound
Resource: https://clue.io/

Up-regulated or higher (53):
- ADAR (adenosine deaminase RNA specific)
- ADH5 (alcohol dehydrogenase 5 (class III), chi polypeptide)
- ALDH3A1 (aldehyde dehydrogenase 3 family member A1)
- ALG12 (ALG12 alpha-1,6-mannosyltransferase)
- ALPG (alkaline phosphatase, germ cell)
- ANKRA2 (ankyrin repeat family A member 2)
- ANXA11 (annexin A11)
- APOBEC3A (apolipoprotein B mRNA editing enzyme catalytic subunit 3A)
- APRT (adenine phosphoribosyltransferase)
- ATP6AP2 (ATPase H+ transporting accessory protein 2)
- ATP9A (ATPase phospholipid transporting 9A)
- ATXN2L (ataxin 2 like)
- BCL6 (BCL6 transcription repressor)
- CACYBP (calcyclin binding protein)
- CAPG (capping actin protein, gelsolin like)
- CAPRIN1 (cell cycle associated protein 1)
- CCDC144A (coiled-coil domain containing 144A)
- CCND1 (cyclin D1)
- CDX1 (caudal type homeobox 1)
- CEBPD (CCAAT enhancer binding protein delta)
- CLDN18 (claudin 18)
- CLEC4A (C-type lectin domain family 4 member A)
- CLN8 (CLN8 transmembrane ER and ERGIC protein)
- CPNE6 (copine 6)
- DCAF6 (DDB1 and CUL4 associated factor 6)
- DIPK2B (divergent protein kinase domain 2B)
- DLEC1 (DLEC1 cilia and flagella associated protein)
- DNAH3 (dynein axonemal heavy chain 3)
- FAM149B1 (family with sequence similarity 149 member B1)
- FGA (fibrinogen alpha chain)
- GRID2 (glutamate ionotropic receptor delta type subunit 2)
- GTPBP8 (GTP binding protein 8)
- GYS1 (glycogen synthase 1)
- IDUA (alpha-L-iduronidase)
- ITGB3 (integrin subunit beta 3)
- ITM2B (integral membrane protein 2B)
- KCNQ2 (potassium voltage-gated channel subfamily Q member 2)
- KIRREL1 (kirre like nephrin family adhesion molecule 1)
- KRT4 (keratin 4)
- LEPR (leptin receptor)
- NPRL3 (NPR3 like, GATOR1 complex subunit)
- NR2F6 (nuclear receptor subfamily 2 group F member 6)
- PLS1 (plastin 1)
- PMP22 (peripheral myelin protein 22)
- PMPCA (peptidase, mitochondrial processing subunit alpha)
- PNLIPRP2 (pancreatic lipase related protein 2 (gene/pseudogene))
- PPP2R5B (protein phosphatase 2 regulatory subunit B'beta)
- PTK2B (protein tyrosine kinase 2 beta)
- RARB (retinoic acid receptor beta)
- SOS2 (SOS Ras/Rho guanine nucleotide exchange factor 2)
- ST3GAL6 (ST3 beta-galactoside alpha-2,3-sialyltransferase 6)
- TCF20 (transcription factor 20)
- WASHC3 (WASH complex subunit 3)

Down-regulated or lower (17):
- AMH (anti-Mullerian hormone)
- ANO10 (anoctamin 10)
- AXIN1 (axin 1)
- CDH4 (cadherin 4)
- COG7 (component of oligomeric golgi complex 7)
- CRYAB (crystallin alpha B)
- DOT1L (DOT1 like histone lysine methyltransferase)
- DPY19L2P2 (DPY19L2 pseudogene 2)
- DSN1 (DSN1 component of MIS12 kinetochore complex)
- DYRK1B (dual specificity tyrosine phosphorylation regulated kinase 1B)
- FERMT2 (FERM domain containing kindlin 2)
- HAL (histidine ammonia-lyase)
- KNOP1 (lysine rich nucleolar protein 1)
- LPGAT1 (lysophosphatidylglycerol acyltransferase 1)
- NCK2 (NCK adaptor protein 2)
- NQO2 (N-ribosyldihydronicotinamide:quinone dehydrogenase 2)
- ZSCAN2 (zinc finger and SCAN domain containing 2)
